Genes Up-Regulated In Expression In The Brain Of Mbnl1 KO Myotonic Dystrophy Mice GSE39911
Mus musculus, Enrichr library HDSigDB Mouse 2021

Study: GSE39911
Set type: gene signatures collected for Huntington's disease research
Resource: https://www.hdinhd.org/

Genes (22):
- Rtp1 (receptor transporter protein 1)
- Tmem239 (transmembrane 239)
- Trim55 (tripartite motif-containing 55)
- Pf4 (platelet factor 4)
- Dytn (dystrotelin)
- Tgm6 (transglutaminase 6)
- Hp (haptoglobin)
- Rrh (retinal pigment epithelium derived rhodopsin homolog)
- Scnm1 (sodium channel modifier 1)
- Lrg1 (leucine-rich alpha-2-glycoprotein 1)
- Asb10 (ankyrin repeat and SOCS box-containing 10)
- Clnk (cytokine-dependent hematopoietic cell linker)
- Asb14 (ankyrin repeat and SOCS box-containing 14)
- Myct1 (myc target 1)
- Mpo (myeloperoxidase)
- Sult1c2 (sulfotransferase family, cytosolic, 1C, member 2)
- Rpl34 (ribosomal protein L34)
- Spmap2 (sperm microtubule associated protein 2)
- Snx31 (sorting nexin 31)
- Trpa1 (transient receptor potential cation channel, subfamily A, member 1)
- Acta2 (actin alpha 2, smooth muscle, aorta)
- Zpbp2 (zona pellucida binding protein 2)
